# GPR160 knockdown 96h A549

Organism: Homo sapiens
Source: Enrichr library L1000 Kinase and GPCR Perturbations
Set type: genes differentially expressed after knockdown, knockout, mutation or overexpression of the named gene
Resource: https://clue.io/

Up-regulated or higher (300):
ABCC8, ABHD18, ABRAXAS2, ACP1, ADAP2, ADCY6, ADCY9, ADRA2B, AGAP2, AHI1, AKIP1, ALDH1L1, ALPI, ALPP, AP1G2, AP5Z1, ARFRP1, ARHGEF26, ARHGEF38, ATP6V1C1, ATP9A, BCO1, BICRAL, BMPR1A, BMPR2,
BRD9, C5orf22, CA5A, CACNA1B, CADM4, CAMK2A, CAND1, CBX4, CCDC30, CCDC57, CCR4, CD40, CDC42BPB, CDH22, CDK13, CDKL1, CELA2B, CEP164, CERS6, CLCN6, CLDN14, CMKLR1, CMKLR2, CNOT4, COLQ,
CORT, CSF1, CSGALNACT2, CSPP1, CSRP2, CST2, CXCL13, DBP, DCAKD, DDO, DENND2B, DHRS1, DHRS12, DHX16, DLG4, DMWD, DNAH2, DNAJC1, DNAJC4, DOP1A, DRC11, DTWD1, DUSP11, DYRK1A, EDA,
EEA1, EIF3M, EMSY, ERAP2, ERBB3, ERCC4, FAAP24, FAM20B, FAM76A, FARP1, FER1L4, FGF1, FGF7, FLJ20712, FPGT, FRMD4B, GABRR2, GALR2, GHRHR, GJD2, GMIP, GPR162, GRAP2, GRTP1, GSTA3,
GTF2A1, GTF2H3, H3C6, H6PD, HCFC1, HHIPL2, HOXA7, HOXC4, HPR, HSD11B1, HTATSF1, IBTK, ICAM5, IKZF4, IL26, IL5RA, INPP4A, INTS9, IQCC, IRX5, ITIH3, KCNA10, KCNA6, KCND3, KCNQ3,
KIAA0319, KLHL27, KLHL9, L2HGDH, LARS2, LIN37, LOC100130741, LOC100507009, LOC100508797, LPAL2, LPCAT4, MAP1A, MAP3K19, MASP1, MCM3AP, MICALL1, MINDY2, MTCH1, MTCL2, MTG1, MYBPH, MYCBP2, MYL10, MYLK3, MYO10,
MYO6, NAA60, NAB2, NAT9, NCR3, NDUFA9, NECAB2, NECTIN1, NEK4, NEU3, NFATC4, NFE2L2, NHLRC2, NPPA, NTSR2, NUP214, NUP42, OAS2, OLIG2, OS9, OTOF, PANX1, PAPPA2, PCDHA9, PCDHB12,
PCNX1, PCSK1N, PDCD6, PDX1, PEX12, PFKFB1, PIK3R5, PLAAT2, PLCB2, PLXNB1, PLXNB2, POFUT2, POLL, POLR2J4, PPID, PRPF18, PRRC2B, PTGER4, PTPN21, PTPRD, PTPRG, PVRIG, RAB11FIP1, RAB26, RAB3A,
RAB3GAP2, RABEPK, RAD17, RAP2B, RASA3, RBM17, RBM48, RBMX, RGP1, RNASE6, ROCK2, RPL23AP7, RPL6, RUNDC3A, SLC15A1, SLC17A4, SLC26A1, SLC26A10P, SLC38A10, SLC38A7, SLC45A2, SLC49A3, SLC4A5, SLC8B1, SMR3A,
SNAPC4, SNCA, SNRNP27, SNX13, SPACA9, SPEF1, ST3GAL1, STAM2, STEEP1, STUM, STX7, STXBP6, SUGP2, SUN1, SUPT7L, SYN3, TAF4B, TANK, TAOK2, TAT, TAX1BP1, TECTA, TEX11, THRB, TIAM2,
TMEM212, TMEM267, TMEM39A, TNNI3, TOB2, TOR1B, TPH1, TRAPPC6A, TRIM2, TRIP11, TRPC3, TSPY1, TTLL1, TUBGCP4, TULP4, TVP23B, TXNIP, UBE2L6, UBE2O, UBXN4, UEVLD, UFL1, USP34, USP9X, VCX2,
VPS52, VPS9D1, WSCD2, YIPF6, ZFHX2, ZFP30, ZFTRAF1, ZKSCAN1, ZKSCAN4, ZKSCAN5, ZMYM4, ZNF140, ZNF177, ZNF205, ZNF257, ZNF302, ZNF322P1, ZNF395, ZNF44, ZNF493, ZNF550, ZNF629, ZNF652, ZNF688, ZSCAN9

Down-regulated or lower (300):
CACNG1, CHD4, THAP1, PSMB6, EIF4H, WDR25, POLQ, CRYAA, PDE6G, KCNC2, NPHP1, ANXA4, PLIN2, CAPN10, EEF1D, CDH20, SPDL1, PPM1G, SLC7A1, BICD2, ERCC3, NUP107, SMARCD1, PSD4, CLN6,
KIF24, POU3F1, NFRKB, NUP62CL, TSSK1B, SLC22A14, TADA2A, STMN1, VIM, SLC10A1, RPL27A, S1PR4, NFKB2, H2AC8, HABP2, CDC20, KRT81, ATF1, KIF23, TNPO2, PLK1, ST8SIA2, SLC2A4RG, CDC42, CNIH3,
MAP4, RPP30, BAZ2A, PRODH2, KRABD4, SLFN12, SHPK, DPF3, GAPDHS, OTUD4, DBNDD1, CTAGE9, ARAP3, CAPN5, PHF7, FOXM1, ABCB8, SLC5A2, SEC14L4, CASQ1, GNB2, YJU2, HCRT, CSTF2, CYP26A1,
MCTS1, RLF, HSPA6, CCL23, TMEM62, F2RL3, H2AC11, YY1, HMGN1, POLR2C, NOX3, CDC14A, B4GALT4, UTS2, GRAP, ATXN7L3B, PCNP, POP1, ZBTB24, ASAP3, FOXI1, NAALADL1, RPL7, CEBPB, MLH1,
SPAM1, DDX50, UPB1, TTLL4, MBNL1, CLDN11, TMEM248, SAR1A, MELTF, APEX1, DRD4, TLL2, SEPTIN9, SLC7A4, DPYSL2, CR2, ARK2N, CRY1, YY2, TULP1, OLAH, RNASET2, TCP11, PRAMEF12, TEKT2,
PRDM8, CHEK2, KAT6A, SLC5A5, ASPH, ZWINT, SLC22A11, CELA3A, RASL12, LOC100506935, EEF1A2, SQSTM1, FRMD8, STOML2, PRDM1, OPN1SW, HOMER3, GPR25, AK2, TMSB10, MYBPC3, DUSP7, NME1, ADNP2, COL13A1,
ZNF32, KCNC1, UMOD, DCTN5, PCDHA5, FOXN2, SNX1, ADCK2, PRKCG, PCOLCE2, KLF8, PCLAF, EIF4G2, PLK4, NCAPG2, SH3TC2, TUBG2, FAM135A, LOC100129648, MEX3D, BMP8A, DEPDC1, HAPLN2, CA5BP1, TAAR5,
SAV1, FUZ, FBXO5, ANXA2, CBL, DLGAP5, TP53AIP1, MIF, CENPM, SRSF7, KMT2D, PGP, NAA80, UMPS, APBA3, ABI2, NFATC1, PSG7, BPNT1, CAP1, USP24, NPAT, MOS, KLHL22, CCKAR,
GOLGA7, POLE2, ZNF646, KPNA2, RAN, CHRNB3, POU6F1, FYCO1, PPIB, PHB2, CCDC134, PTPA, ESPN, SMC2, MMP27, ERCC6L, TIMELESS, CIAO1, UBE2D1, CMPK1, NCAPH2, SNTA1, PRRG2, RAX, UNC119,
GUCA1B, MYNN, PLA2G3, CRABP2, COPS7B, PCDHA10, MPP1, CFAP45, REPS1, PUS1, MRPL4, USH2A, DUSP6, TKT, CASP8, EPHB4, HSPA5, GRIP2, PSMG1, IDI1, ABHD17B, RRP7A, IQCB1, SSX5, CD28,
PFN1, SLC33A1, SEMG1, COL18A1, CFTR, PPP4R3A, KDSR, PGRMC1, SLC25A10, TYMS, MPL, C1QBP, ECSIT, NUP37, MVD, OR10H2, SRSF2, DNAJC9, NALF2, PCM1, DGKQ, POU5F1P3, C16orf95, SACK1E, SZRD1,
NTN1, GDNF, LSM12, MACROH2A2, TMPO, HMGB3P1, COTL1, DUX1, ELP1, NEUROD4, AVP, ZSCAN12, ATP5PF, KRR1, PIK3C3, NDST4, RNMT, LOC100131298, HADHB, ATP5F1C, NPTX2, NRL, DDX28, IL1RAPL2, H2AX
